Set: COBLL1
Species: Homo sapiens
Database: Harmonizome dataset LINCS L1000 CMAP CRISPR Knockout Consensus Signatures
Description: cordon-bleu WH2 repeat protein-like 1.  (NCBI Entrez Gene Database, 22837)
Link: https://ncbi.nlm.nih.gov/gene/22837
Set type: gene perturbation
Association: gene-gene associations by differential expression of gene A following perturbation of gene B
Measurement: gene expression by L1000 assay

Increased expression (250):
DNAJA3 S100A8 CDCA4 S100A9 NRN1 RAD23B SELL BRCA1 LTF ARG1 NRGN CIAO3 IKBKE FSD1 HP GANAB PPP3CB S100A12 PHB2 COPS7A RCN2 RNF167 CD59 DEFA4 DCXR
LOX WNT5A ENO2 PDIA3 ANXA6 MPO RPA2 PCYOX1L ADD3 CCDC47 BIRC5 LTA4H ASH2L SPTSSA RNASEH2A CD2 NTS GSTO1 DLEU1 NIBAN1 CETN2 EPAS1 CD48 CPS1 FGR
CEACAM8 PTGS2 TNC SERPINA3 DHPS NDUFB5 RPA3 RSL1D1 CCNA2 SET IL1RN PRPF19 PLPBP F12 CD52 CST3 GPI CLNS1A COPS4 TRMT5 FABP4 TTC3 IL7R PI3 TMX1
OIP5 KLRB1 EHHADH MMP12 HADHA MRPS27 SORD ASB13 LAPTM4B SAA4 CST7 B3GNT1 CSRP3 NUCKS1 ZBTB18 GATD3 BCL11A HPF1 PRMT1 MTHFD1 BPI PDE4B FCN1 HMOX2 LTB
ACAT2 TAF15 SV2A DYNLT1 LRRC17 POLA2 TMEM106B SMARCD2 CCR5 BCL11B PRIM1 SPCS1 NUSAP1 PGD CPVL GMPR2 ORM1 LAGE3 KRT13 PF4 SLC25A4 PRKACB FARSA NTRK2 DHRS3
SERBP1 CRELD2 ITK KIF20A ALDH3B2 CCDC85B LINC00623 KLHDC3 NME4 CTSS PAICS GINS1 ANP32A CLCN3 CLCA2 PKMYT1 MRTFB ADGRE1 M6PR HAUS4 LRIG1 WDR82 PRKAG1 ALDH6A1 MAT2B
MYBL2 MYH10 ERLIN2 PRKD3 DCK DPH5 SRP9 FASN DLD HPX ASF1B EXO1 RNASE2 PEA15 CDCA3 SLC25A15 FYB1 CD27 HEY1 ADAM19 SZRD1 STX10 ELANE GEMIN2 DENND2B
SLC35E2B PIP4K2B RPS5 AQP9 APOO YME1L1 DLGAP5 ZDHHC4 APOBEC3A APMAP GSTA4 PIP5K1A MYBL1 RPRD1A RPS17 MAN1A2 CLC PPP1R11 SERP1 NCAPH AGPAT1 FBXO28 ACTL6A CBFB SF3B3
GPR171 ARL3 ERAP2 LMNB1 FOXG1 TFR2 RMI1 ITGAE FOXC1 SLC6A8 NQO1 RBM34 GRK6 CAPZB HPR POU4F1 PHKA1 AP1S2 CCT4 APEX1 FABP7 HSD11B1 HK3 ETNPPL NHERF1
EFNB3 GPC3 FPGS UBE2I HIGD2A BCL2A1 PURA POLR3K DDX50 CDC42 UFSP2 TFB1M EFNA3 UBE2NL RNF187 CD36 CNN1 GYG1 NIPSNAP1 NXT1 BIN2 ABHD10 GLUL POLE2 NQO2

Decreased expression (249):
HERPUD1, IFI27, ASS1, SCGB1D2, PLAAT3, SSBP2, HSPA1A, CPM, CRYAB, ALDH7A1, MGLL, KLF6, ADIRF, PLK2, MX1, IFI6, GOLGA8H, AOC1, ARMCX1, IER5, AMIGO2, SCGB2A1, HSPA2, TTC39A, HSPA6,
TMEM176B, ISG15, FRMD4B, CCNG2, JMJD1C, GAS6, TXN, HMOX1, INAVA, ZBTB10, FRZB, STK26, MXRA5, VEGFA, DPP4, KLK6, SLC12A2, IFIT1, NPIPB3, SPINK1, RCAN2, PLXND1, AMOTL2, CRABP1, RBM47,
ZNF165, PDGFD, MFAP5, CARD10, PEG3, CCN2, LAMB1, S100A11, CDKN1A, MMP1, PTK2B, KRT7, PCSK5, OSR2, EPB41L3, PELI1, TUBB2B, MCAM, SPATS2L, PKP2, DNAJB2, LAT2, RGS16, COMP, PEG10,
CYB5R2, SFRP4, QPRT, CLEC3B, NRCAM, TIMM17B, RAMP1, IFI44L, CLIC5, GAB2, NID2, COL14A1, OLFML3, MAF, ANK2, RRAGC, DUSP5, TIPARP, BIK, GARS1, ZBED2, CYP1B1, ANPEP, OAS3, HGF,
CHGB, EPCAM, TGFA, BHLHE41, ALDH1A1, DLK1, COL16A1, THBS1, DDIT3, HMGCS1, LGR4, RNASE1, NT5E, TM4SF1, COL15A1, PROM1, SPON2, RCBTB2, INSR, NECTIN3, ZNF83, CHAC1, SLC30A1, SELENOP, SQSTM1,
TXLNA, RELB, UPP1, ADGRF5, PTPRN2, IGF1R, HSPB8, TUFT1, BAG3, SGPP1, DPYSL2, H1-2, ARHGAP29, CLDN3, TSC22D2, RASA4, AGAP1, AKR1C2, GADD45A, GCNT3, PARP12, TPPP3, WASHC4, RPS4Y1, MT1E,
SERPING1, KRT19, EGFL6, DCN, YBX3, HEPH, TCTA, ITGB4, SLC39A8, LSM5, FLRT3, OAS1, KLK5, TUBB2A, AZGP1, KRT8, AHR, ATP8B1, RNF19B, ZBTB20, RAB40B, MYO6, ZNF706, H2AC6, MICAL1,
OGT, GPX7, THSD7A, MATN2, WT1, CTSD, KBTBD11, GULP1, DCLK1, ADGRL2, CDH1, SLC38A1, CRABP2, AKR1C1, MX2, NEFH, CTSZ, IL6R, VPREB1, GAREM1, KLHL41, ISYNA1, BTG1, SYNE3, IGFBP6,
FEM1C, TMPRSS4, LITAF, TUBB6, TSPAN8, TGFBR3, PLIN2, ANKRD11, COG7, CTSK, ABCB1, DEPTOR, RPS6KA2, PRKD2, CLDN10, TMEM176A, TGFBI, CTSL, PPP1R16B, SCGB2A2, DKFZP586I1420, TARS1, NEU1, USP6NL, HLA-DQA1,
USP32P2, RAP1GAP2, ACAA2, SIK1, PLAU, SCG5, IFRD1, SCPEP1, RABEP2, RUBCNL, KIF13B, TBC1D12, NDRG1, ARHGEF7, ENPEP, TTC28, H2BC5, MAP3K1, DDX3Y, FABP5, SNX7, PPP1R15A, MYO1D, ZCCHC8
